# Precede Neuronal Pathology Cln3-Juvenile GSE137420 1

Organism: Homo sapiens
Source: Enrichr library RNAseq Automatic GEO Signatures Human
Set type: genes differentially expressed between conditions of a GEO RNA-seq study

Up-regulated or higher (250):
RP11-415I12.2, WDR64, SYTL4, HNF4G, MYH8, SGCG, P3H2, SFRP2, CCDC80, GLIPR1, HOXB8, NRK, TMEM100, SHROOM4, GPA33, FKBP5, IKZF4, ALDH1A1, PLIN2, MEDAG, FMOD, LDOC1, LHX4, DSC2, MGST2,
MME, PENK, ZFP3, NRIP3, LRRC2, PCDHA4, NR3C1, CHGB, TMEM119, ASTN1, IGFBP3, ZHX3, RPLP0P2, CYBRD1, LRRC55, COL3A1, ENTPD3, ASPN, DKK2, ADAMTS5, ZFHX4, CFAP251, DES, EMP1, DCLK3,
EMB, TFPI2, COL15A1, ALKAL2, CYTL1, HACD4, LCP1, HAS2, IGF2, CFI, SCUBE2, BAG2, ZFHX3, CP, SYNPO, COL25A1, SYNPO2, GLIPR1L2, WNT2B, POSTN, LGR5, CDH11, AACSP1, STYK1, RGS5,
KCNE4, ADAMTS19, TUSC1, CXCL11, SLCO1A2, CPED1, CNTN5, CNTN4, WWC3, GDF6, COL5A2, GATA2, GATA6, CASP4, ITGB3, SLC7A2, PARVA, LIX1, TOX, MEST, PCDHGA8, ALX1, TBC1D4, FOXP1, C1QTNF7,
EDN3, RP11-462H3.2, DCHS2, EGR2, CYP1B1, SLC6A2, SRPX, GLT8D2, MAP1LC3C, TRABD2B, OLFML3, CORIN, PRICKLE1, ZNF697, OLFML1, OTUD5, OSTC, GNG11, PIEZO2, SCN9A, SERPINB9, CLCN5, INHBA, CRPPA, ART3,
EDNRA, HOXA11, HOXB6, ZNF404, DMRT2, PCDHA1, HOXA10, PLAC1, ME1, HAND2, ERG, ANO1, TGFBI, CCDC140, NFKBIZ, MXRA5, CTSZ, UBBP4, PHKA2, IGFL2, FKBP7, EPS8, ELK3, NDUFB11, NAP1L6P,
TBX3, HOXC6, L1TD1, FSIP2, HOXC8, GNGT1, TBX15, GAS2, ISM1, HOXA9, ACSM3, FAP, MAOB, COL14A1, RUNX1, MOXD1, TWIST1, ZBTB7C, SCGN, LPAR1, PRSS35, DPYD, PCDHGB4, ATP6V1C2, OGN,
RIMS2, ABCC9, TLL2, PLOD2, ARHGAP28, TUBBP5, GDA, FHIT, TES, RUNX1T1, OTX1, POU2F2, ARHGEF28, RHOBTB1, TMEM45A, HOXC9, COL1A2, KCND1, CPVL, CA3, KCNJ8, RIT2, ABO, FBN2, ROR1,
IL18R1, CAPN6, MMRN1, FNDC1, GJD2, MEOX1, MDFIC, GRIPAP1, C3orf80, TPD52, MBTPS2, EMILIN2, MMP16, ZPLD1, P4HA2, FAR2P2, SGCD, IGSF10, ZNF135, OLFM3, MPZL2, ANGPTL1, PTPRC, STRIP2, HOXC10,
CMB9-22P13.1, FRRS1, HSPB6, KLF8, YY2, AK5, NAALAD2, P2RX3, CYP24A1, ENPP2, NIPAL2, BNC2, IMPG2, PRRX1, SPINK5, NME8, HOXB7, ARHGAP10, STEAP1, PAMR1, CPQ, ISL1, VIT, TPH1, IL1R1

Down-regulated or lower (250):
ABCA4, ABRAXAS1, ABTB3, ACAD11, ACTR3B, ACVR1C, ADGB, ADRA1A, ADRA2C, AEN, AIFM3, AK7, AL592183.1, ALKAL1, AMT, ANKRD45, ANXA4, AQP1, ARMC3, ARRDC4, ASB13, ATP13A5, ATP2B2, BCL11B, BCO1,
BMP7, BTC, C12orf75, C1orf226, C2CD4A, CA12, CA4, CACNA2D4, CALCR, CALML4, CCDC13, CCNO, CD302, CD37, CDH3, CDHR1, CDKN1A, CDO1, CFAP100, CFAP126, CFAP144, CFAP45, CFAP52, CFAP77, CGNL1,
CHCHD2, CIBAR2, CIMAP3, CLDN10, CLDN19, CLIC6, CNKSR3, COL17A1, COL22A1, COL4A3, COL4A6, COX14, CPXM2, CRX, CRYAB, CSF1R, CXCL14, CYP26B1, CYP27A1, DAW1, DDB2, DIO2, DMRT3, DMRTA1, DMRTA2,
DNAI1, DNALI1, DNHD1, DRAM2, DRC1, DRC10, DRD1, DYNLRB2, ECEL1, EFHC2, ELL3, EMX2, ENTREP1, EPAS1, EPDR1, ERMN, FAM135B, FAM13A, FAM216B, FAM81B, FAM89A, FEZF2, FHIP1A, FRG1GP, GALNT11,
GCLM, GLUD2, GMPR, GNA14, GPAT3, HBE1, HERC5, HERC6, HKDC1, HLA-B, HOATZ, HRH2, HS6ST3, HTR2C, HYCC1, HYDIN, IER5, IFI44L, IGF1, INPP5D, ISM2, ITGA7, ITIH5, KCNK1, KCTD8,
KLRF2, LAYN, LCN9, LIPH, LRIT2, LRRC1, LRRC23, LRRC61, LRRC9, LYN, MCIDAS, MED12L, MFRP, MFSD2A, MITF, MLIP, MMP10, MNS1, MOSPD1, MTCO1P40, MYO5B, NBPF19, NBPF26, NDNF, NLRP2,
NPR3, NQO1, NR5A1, NSUN7, NUDT7, PALMD, PALS1, PCDHB2, PCP4, PDE1C, PIK3AP1, PIP5K1B, PIR, PLPP4, PLXDC1, PMCH, POPDC3, PPP2R5A, PROM1, PROSER2, PTCHD3P1, PTCHD4, PTK2B, RBBP8, RERGL,
RGR, RGS22, RIBC2, RORC, RP11-423H2.1, RPS27L, RRM2B, S1PR1, SATB2, SBF2, SCIN, SEC14L1, SEC14L2, SERINC5, SFRP5, SGK3, SH3BGR, SHROOM3, SIX3, SLA, SLC13A4, SLC15A4, SLC17A8, SLC22A8, SLC24A4,
SLC27A2, SLC28A3, SLC35F5, SLC41A1, SLC4A5, SLC6A20, SLC7A1, SLCO3A1, SP8, SPAG6, SPAG8, SPATA13, SPATA18, ST6GALNAC2, STON2, SULF1, SULT1C4, TACR3, TANC1, TAP1, TEKT1, TENT5C, TEX15, TEX2, TFAP2A,
THOC3, TMEM14C, TMEM70, TMEM72, TNFRSF10B, TREM1, TREML2, TREML3P, TREML4, TRIM22, TRIM5, TTLL4, TTR, TUBA4B, UCP2, USP2, VGLL2, VWA3B, VWA5B1, ZBBX, ZFYVE16, ZMAT3, ZNF217, ZNF474, ZNF585A

Study: GSE137420
